Gene list: HDAC5
Species: Homo sapiens
Database: Harmonizome dataset LINCS L1000 CMAP CRISPR Knockout Consensus Signatures
Description: histone deacetylase 5. Histones play a critical role in transcriptional regulation, cell cycle progression, and developmental events. Histone acetylation/deacetylation alters chromosome structure and affects transcription factor access to DNA. The protein encoded by this gene belongs to the class II histone deacetylase/acuc/apha family. It possesses histone deacetylase activity and represses transcription when tethered to a promoter. It coimmunoprecipitates only with HDAC3 family member and might form multicomplex proteins. It also interacts with myocyte enhancer factor-2 (MEF2) proteins, resulting in repression of MEF2-dependent genes. This gene is thought to be associated with colon cancer. Two transcript variants encoding different isoforms have been found for this gene. [provided by RefSeq, Jul 2008] (NCBI Entrez Gene Database, 10014)
Link: https://ncbi.nlm.nih.gov/gene/10014
Set type: gene perturbation
Association: gene-gene associations by differential expression of gene A following perturbation of gene B
Measurement: gene expression by L1000 assay

Increased expression (250):
KRT14, G0S2, GPX3, ECM1, RPS4Y1, MT1E, CRYAB, PLAAT3, FSTL1, PGGHG, CHAC1, PLA2G2A, PHLDA1, C1S, FABP4, MMP1, NFATC3, IL32, CCNA2, IGFBP6, IFI27, MMP7, COQ8A, CXCL14, AMOTL2,
KRT18, ADIPOQ, SERPINB2, DKK1, DUSP5, AZGP1, TAX1BP3, ASS1, C1R, RARRES2, CAV1, COL6A2, TMEM176B, EMP1, KRT7, GATA3, KRT16, ABCA8, TGFBI, PSAP, CHRDL1, GABRP, HSPA1A, FLNA, LGR5,
AGT, IRF7, CYP1A2, NRCAM, CHIC2, NUCB1, PGAM1, CCN2, KDM5D, CD70, CASP10, EPHA2, NMB, GNAS, HSPB1, CRCT1, PLIN1, ACADVL, LCN2, S100A11, BSG, HMOX1, SERPINB5, CRYBG1, MET,
FOSL1, HSPB8, NNMT, CX3CR1, CFI, IGFBP4, TM4SF1, SCD5, C1QA, IFI44L, TIMP4, KRT6A, AOX1, SH3BGRL3, PNMA2, FHL1, TFPI, CTSL, EMP3, SLC7A5, FMO2, AKAP12, SPP1, LGALS13, LY6E,
CTSD, BHMT2, MXRA7, ACSL1, LYZ, MVP, TRIP6, RETREG1, S100A10, TBX3, CDO1, RND3, NID1, JUND, SFN, CSK, PERP, PLCB3, LY6D, OPHN1, GEM, LPAR6, HLA-C, HLA-F, FXYD5,
CTSB, ACTN4, G6PD, BCL2L1, ABHD4, CST3, ADH1B, UPP1, MARCKSL1, IFITM1, TUBB6, H2BC12, DNAJA3, CKM, RHOBTB3, MX2, DYNLL1, HLA-B, TNIP1, TAGLN, GSTA4, TSPAN13, PLBD1, PROCR, RRBP1,
SERPINB9, IL1RN, PLIN2, EPB41L3, MMP2, TGM1, ANXA5, ABCC3, PITX3, ADAMTS5, ANXA2, PROM1, CES1, MT1G, NEAT1, MFGE8, ALDH1A1, NAPA, RHOB, MX1, FAM50A, PITX1, KRT17, HOPX, RNF167,
FABP7, TIMP3, TNFRSF1B, CD151, PXDN, C3, GSAP, TNFRSF12A, SPON2, LIPG, OASL, EIF1AY, AK1, AXL, STAB1, TGM2, ZEB2, ACSS3, BCL3, FBLN2, H2AC6, PRSS23, MEOX2, SERPINB1, PDZK1IP1,
FDXR, RIN2, ACTB, MT1H, U2AF2, CDKN1A, CAPNS1, GPX1, CD14, TXLNA, TAF10, IFI6, IER2, TYROBP, DSG3, MSX1, POLR2D, TGFB1, TYMS, TNFRSF21, DNAJB2, CAMK1, ZBTB20, XAF1, HBEGF,
LSP1, IL13RA2, SMAGP, PDLIM2, CTH, PRDX2, CDC37, TMPRSS11E, SMAD7, ARPC1B, PDGFA, S100A4, DYNC1LI2, MAPKAPK2, S100A12, PTPRE, CHI3L1, IFITM3, CRNN, KRT1, GABARAPL1, MLPH, MIA, CRISPLD2, VPS37B

Decreased expression (249):
MAP7, FGFR3, CHN1, PPP1R13B, PCCB, PBK, MPO, ODC1, FKBP5, ZNF395, IDE, ADD3, CLC, NTS, HAT1, ABCC5, SORL1, BCL11A, ABCC4, CCNB2, RAPGEF5, PRG2, MYB, GCA, GPD1L,
RRM2, RGCC, NME5, SLC12A2, WT1, BPHL, CHST1, PLA2G4A, RPRD1A, CLGN, ROBO1, MSMB, CELSR1, FGFR2, EPCAM, MAD2L1, NR3C1, MRTFB, PDE9A, ZBTB16, NVL, LTBP1, TCF21, CLDN8, MSH2,
ARNT2, ROCK2, EAF2, IDH2, DOCK1, LAMP5, RAD51AP1, ATP5MJ, TYRP1, CXADR, SYT1, SCGB2A1, PER2, KLHL23, IQCK, EAPP, MUC16, CDKN3, GREB1, ATAD2, LRIG1, MEIS1, ALCAM, GSTM3, PBX3,
ITPR1, TFF3, SGMS1, AGPAT5, B3GNT2, PRKACB, TFRC, CLDN10, ADO, HAL, PAK1, OXA1L, NRGN, KDM3A, KIF11, BID, ACAT2, ARL3, PAX5, PDCD4, CPE, CDC25B, TNFSF13B, UGP2, EPAS1,
EFCAB11, IFT27, MKI67, TBL1XR1, PKP4, UBE2J1, SC5D, CRYM, HSPD1, DEFA4, TDP1, PPP3CA, WASF1, GUCY2C, MAOA, CTDSPL, ZNF467, EXOC5, CCL14, NUP85, MAP2K6, TGFBR2, ESD, UMOD, DLGAP5,
DEPTOR, NTRK2, REXO5, ARMCX2, HCRT, FAM107A, ATP2B1, ST14, FABP1, DAZAP2, MBNL1, ARG1, NGRN, TFCP2L1, TIMM9, SSX2IP, EMP2, CCT4, MATN2, ALDH5A1, ITGB3BP, ADAM28, SOSTDC1, OLFM1, PLEKHF2,
ACOX2, ECT2, CREB3L2, TREM1, SKIC8, TCFL5, DDX1, GLUD2, APLP1, PBX1, RAB40B, COL4A5, TGIF2, EML4, NDUFS3, PRKRA, KCNN3, SLC25A12, CCNE2, MS4A12, CALB1, SEMA3C, SCN3B, IL1R1, TWSG1,
WDR7, AUTS2, ATXN1, CCP110, CNOT4, ATXN10, SLC27A2, IQCE, EPX, SUSD4, TTC27, TXNDC9, AFF1, PDE10A, CISH, ASRGL1, GUCA2A, TDP2, DCK, SCNN1B, DNALI1, ALPL, GNAL, CDH1, KIF14,
DOP1B, ADAMDEC1, RAB4A, FABP6, BHLHE41, ALDOB, SMYD2, EXO1, SFTPB, UFD1, FOXJ1, DDHD2, YPEL5, MAMLD1, KLK7, NUDT21, STEAP1, DPYSL3, LRRC23, POLR2K, CYCS, KAT6B, CD40, ADSL, TOB1,
TNFAIP3, HSPA4, ANKRD49, MTMR4, FANCI, SPC25, PDE2A, UBE2C, EXOSC7, SLC22A8, TIMM22, TASOR, SPA17, MYCN, ZFAND1, GOLGA7, NFU1, DEFB1, HOOK1, BCLAF1, MS4A3, ATP6V1B1, MAST3, IRX5
